Gene list: A549 SRT2104 100NM 72H
Species: Homo sapiens
Database: Enrichr library Sciplex Drug Perturbation Signatures 2025
Set type: genes differentially expressed after treatment with a drug or compound
Resource: https://jaspar.elixir.no/

Up-regulated or higher (499):
AARS1, ABCA3, ABCC2, ABCC3, ABCC4, ABL2, ACYP2, ADCY9, AFF1, AFF4, AGFG1, AHI1, AK1, AKAP10, AKR1B1, AKR1C1, ALG13, ANK3, ANKRD13C, ANKS1B, ANO6, AOPEP, AP2A2, APP, APTX,
AQR, AREG, ARF4, ARFGAP3, ARHGAP18, ARHGAP24, ARHGAP26, ARHGAP5, ARHGAP9, ARHGEF12, ARHGEF3, ARID2, ARIH1, ARL15, ASPSCR1, ATF7IP2, ATP1B1, ATP5F1E, ATP6V0A1, ATXN1, AVPI1, B4GALT5, B9D1, BAZ2B, BCAS3,
BCL2L1, BCL6, BDNF, BHLHE40, BICDL1, BIRC6, BMERB1, BMPR1A, BMPR1B, BMPR2, BRWD3, C5, CACNA1D, CACNG8, CADM2, CADPS2, CAMK2D, CAMKMT, CAPN2, CAPN8, CARMIL1, CARS1, CCDC92, CD55, CDC42BPA,
CDK19, CDR2, CEP350, CHD9, CHGB, CLIP2, CLIP4, CLTC, CNKSR3, CNNM1, CNOT2, CNTN1, CNTNAP3, CNTNAP3B, COL4A3, COL4A4, COL4A5, COL5A2, COMT, CP, CPEB2, CREM, CST1, CTNNA1, CUX1,
CYB5D2, CYP24A1, DAPK1, DENND1A, DENND4A, DNAAF9, DNAH14, DOCK4, DPP8, DPYSL2, DTNB, DYNC1I1, ECHDC2, ECT2, EEIG1, EGFR, EHBP1, EIF4G3, ELF3, ELL2, ENSA, EPB41, EPB41L4A, EPHX1, EREG,
ERRFI1, ESYT2, ETF1, ETNK1, ETV4, EXOC6B, FAF2, FAM114A1, FAM174B, FAM177A1, FAM193A, FANCC, FASTKD1, FCGBP, FEZ2, FGD6, FGG, FHIT, FN1, FNBP1, FNDC3B, FOSB, FOSL1, FOXK1, FOXN3,
FRMD3, FRY, FSTL4, FYCO1, GART, GATAD1, GCLC, GCLM, GCNT2, GDF15, GEN1, GFPT1, GIGYF2, GKAP1, GLS2, GNE, GOLM1, GPRC5A, GPX2, GRAMD1B, GRIN2B, GRN, GSPT1, GSTCD, GULP1,
HEATR5A, HERC4, HGSNAT, HIF1A, HIP1, HMOX1, HOMER2, HSD17B14, IDI1, IGF2BP2, IL17RA, IL1R1, INTS6, IP6K2, IRAK2, ITGA2, ITGA3, ITGAV, ITSN2, JAK1, JUP, KANK1, KCNT2, KDM2B, KDM4C,
KIAA0319L, KIAA1958, KIFC3, KIRREL3, KLF6, KLHL22, KMT5B, LARP4B, LDLRAD4, LGALS3BP, LGSN, LHFPL2, LIMD1, LINGO2, LITAF, LLGL2, LOXL2, LPP, LRCH3, LRMDA, LRRK2, LTBR, LURAP1L, LXN, MACROD2,
MAGI2, MAML3, MAP2K3, MAP3K10, MAP3K14, MATN2, MBNL1, MBNL2, MBTD1, MDM2, MED13, MEF2A, MEF2D, METTL16, MFHAS1, MGLL, MGRN1, MIA3, MIPOL1, MKLN1, MLXIP, MMD, MRNIP, MSH3, MSI2,
MTHFD1L, MUSK, MYCBP2, MYO9A, N4BP2L2, NAPEPLD, NBR1, NCKAP1, NCOA6, NDUFAF6, NEBL, NEDD4, NEMF, NFAT5, NFE2L2, NFIA, NFKBIZ, NIPBL, NOL10, NOSTRIN, NPAS2, NPEPPS, NQO1, NR1D2, NR2C1,
NR4A1, NR5A2, NR6A1, NRDC, NRG1, NT5C2, NTN4, NUAK1, OGDH, OGT, OPHN1, OSGIN2, PACS1, PAQR5, PARD3B, PCDH9, PCDHB16, PCED1B, PCLO, PCMTD1, PCNX1, PCSK5, PDE8B, PELI2, PHF21A,
PI4KA, PKD1L2, PKN2, PLA2R1, PLCB1, PLCB4, PLCD3, PLCE1, PLCXD3, PLEKHA5, PLPP1, PNPLA8, POC1B, POF1B, PON2, PPARG, PPIG, PPP2CB, PREPL, PRKAR1A, PRKCI, PRKD2, PROC, PSME4, PTGR1,
PTPRF, PTPRJ, PTPRK, PTPRM, QKI, R3HDM2, RAB11FIP3, RAB1A, RAB3GAP2, RALGAPA1, RALGAPB, RAP1B, RAPH1, RARRES1, RBM39, RBMS2, RDH10, RFX3, RGS17, RHBDD1, RHEB, RHOBTB3, RICTOR, RILPL1, RIOK3,
RNASE1, RNASEK, RNF145, ROCK1, RORA, RPH3AL, RPRD2, RREB1, RRP12, RSRC2, S100A4, SANBR, SASH1, SCAMP5, SCARB1, SEL1L3, SEMA3C, SERINC3, SERINC5, SERPINB1, SERPINE1, SETBP1, SETD2, SH2B1, SH3KBP1,
SIRT2, SKIL, SKP1, SLC11A2, SLC25A21, SLC2A13, SLC30A9, SLC35B4, SLC35F3, SLC38A1, SLC38A2, SLC39A11, SLC4A7, SLC5A3, SLC7A11, SLC7A5, SLTM, SMARCA1, SMIM14, SNRNP200, SNRPD2, SNX25, SNX6, SNX9, SOS1,
SOS2, SPAG1, SPATA6L, SQSTM1, SREBF2, STAT3, STAT5B, SUGP2, SUSD1, SYNGR2, SYNJ2, SYT1, SYT17, SYTL2, SZT2, TACC1, TACC2, TAF15, TANC1, TANK, TBC1D15, TBC1D4, TBC1D5, TBC1D8, TCERG1,
TCP11L1, TESC, TFCP2, TFE3, TGFB2, TGIF1, THEM4, THOC2, THSD7A, TM4SF20, TMEM135, TMEM63A, TMPRSS4, TMTC2, TNFAIP1, TNFRSF10B, TNFRSF1A, TNFSF15, TNS3, TNS4, TOM1L2, TPD52L1, TPM3, TPM4, TPST1,
TRA2A, TRERF1, TRIO, TRNT1, TRPC4AP, TSKU, TTC3, TTC6, TXNRD1, UBA3, UBASH3B, UBE2B, UBE3C, UBE4B, UGDH, UNC5D, UPF2, USP42, USP53, UTRN, VASP, VGLL4, VPS13C, VPS35L, VPS53,
VPS54, VRK2, VRK3, VSIG10, VSIG2, WAC, WASL, WDFY2, WDR7, WIPF2, WWOX, XBP1, XIAP, YARS1, YWHAE, YWHAZ, ZBTB1, ZBTB20, ZCCHC7, ZFAND3, ZFC3H1, ZKSCAN1, ZNF518A, ZSWIM7

Down-regulated or lower (500):
ABHD3, ABLIM1, ABR, ABTB3, ACBD5, ACLY, ACOD1, ACSL3, ACTG1, ACTN4, ADAM9, ADAR, ADNP, AFG2A, AGAP1, AGR2, AHNAK2, AKAP12, AKR1C2, AKR1C3, ALDH1A1, ALDH3A1, ANXA1, ANXA2, ANXA4,
AP1S3, AP3B1, APRT, ARHGAP11B, ARHGAP35, ARID1B, ARMH3, ASCC1, ASPH, ASPM, ATP2A2, ATP2B1, ATP8B1, ATP9A, BAZ1B, BBX, BCAP31, BICD1, BRCA1, BRD4, BRI3BP, BRIP1, BSG, BTN3A3, CA12,
CADM1, CALD1, CALM1, CALR, CALU, CANX, CAPNS1, CCDC138, CCDC88A, CCND1, CCNYL1, CCT2, CD44, CDC123, CDK5RAP2, CDK6, CELF1, CENPF, CENPK, CENPP, CEP20, CHD1L, CHD4, CKAP5, CLASP1,
CLDN2, CMIP, CMSS1, CNKSR2, CNOT1, COA1, COASY, COBL, COL27A1, COMMD1, COP1, CPLANE1, CPLX2, CPNE8, CPT1A, CRIM1, CSGALNACT1, CTBP2, CWC27, CYFIP1, DCAF7, DCBLD2, DDX56, DENND2B, DENND4C,
DGLUCY, DHDDS, DHX57, DHX9, DKK1, DLGAP5, DNAJC22, DNAJC5, DOCK1, DOCK5, DSG2, DYNC1H1, DZIP1, ECPAS, EDF1, EEF2, EEF2K, EIF4G1, EIF5AL1, EIF5B, ELF2, ELMO1, EML4, EMP2, ENO1,
ERC2, ETFA, EVA1C, EXOC2, EXT1, FAM107B, FAM222B, FANCA, FANCI, FAT1, FBXO42, FCHSD2, FGFR1, FKBP5, FLNA, FLNB, FNDC3A, FTH1, FTL, FTO, FUS, G3BP1, G3BP2, GABRB3, GALNT10,
GALNT14, GALNT2, GAPDH, GCN1, GIT2, GLG1, GLIS3, GMDS, GNPDA1, GPAT3, GPC1, GRAMD1A, GRB2, GSE1, HACD3, HADHA, HDGFL3, HEATR5B, HECTD1, HELLS, HJURP, HMGA2, HMGCS1, HNRNPC, HNRNPUL1,
HOOK3, HS2ST1, HSP90AA1, HSP90AB1, HSP90B1, HSPA5, HSPA8, HSPB1, HSPBP1, HSPD1, HSPG2, HUWE1, IFT88, IGF1R, IGF2BP3, IGFBP3, IL6ST, IMMP2L, INPP4A, INPP4B, INTS7, IPO7, ITGB1, JMJD1C, KCMF1,
KIF13B, KIF14, KIF21A, KIF4A, KLF5, KLHL20, KMT2A, KMT2C, KNTC1, KPNB1, KRT18, KRT7, KRT8, KRT81, KSR1, KYNU, LAMB1, LARGE1, LARP1, LDHB, LGR4, LIN9, LMAN2, LMBR1, LOC112694756,
LRCH1, LRIF1, LRIG1, LRPAP1, LSM14A, MACF1, MAGI3, MAP1B, MAP2K4, MAP3K2, MAP3K20, MAP4, MAP7, MARCKS, MARK3, MCM4, MCU, MECP2, MED13L, MED27, MEGF9, MELK, MESD, MGST1, MGST3,
MKI67, MORC4, MPHOSPH9, MPRIP, MRPL13, MTCL1, MTDH, MTUS1, MUC5AC, MUC5B, MYADM, MYL6, MYO18A, MYO1B, MYO1E, NAA25, NCAPD2, NCAPG2, NCKAP5, NCOA3, NCOR2, NEO1, NF1, NHP2, NLK,
NOP58, NOTCH3, NPM1, NRCAM, NRP1, NSMCE2, NT5DC1, NTRK3, NUCB1, NUCKS1, NUDC, NUFIP2, NUP205, NUP214, OLA1, P4HB, PA2G4, PALLD, PALS2, PARPBP, PBX1, PCNA, PCNX2, PCYOX1, PDE10A,
PDE3A, PDE4D, PDE7A, PDE7B, PDGFD, PDIA3, PDIA4, PDIA6, PDK4, PDLIM5, PDZD8, PEAK1, PFN1, PGAP1, PHACTR2, PHKA2, PKM, PLEC, PLEKHA6, PM20D1, POLA1, POLK, POLR1A, POM121C, POTEF,
POU2F1, PPIB, PPM1G, PPP1CA, PPP1R12A, PPP1R13B, PRAG1, PRDX1, PRIM2, PRKCA, PRKCE, PRKDC, PRPSAP2, PTGES2, PTGES3, PUM2, PUM3, PUS7, RAB10, RAB2A, RABGAP1L, RACK1, RAD18, RALY, RARS1,
RBL1, RBM20, RBM47, RBMS1, RBMX, RDX, RFWD3, RHOBTB1, RNF13, RNF4, RNF43, ROCK2, RPL18, RPL19, RPL23A, RPL27, RPL28, RPL3, RPL30, RPL32, RPL37A, RPL38, RPL7, RPL7A, RPL8,
RPLP1, RPLP2, RPS15, RPS16, RPS17, RPS19, RPS2, RPS27A, RPS3, RPS5, RPS7, RPS8, RPS9, RRBP1, RRM1, RSPO3, SAMD4B, SBF2, SCAF11, SEC61A1, SENP6, SEPTIN6, SEPTIN9, SERBP1, SERPINA2,
SETD5, SHANK2, SIPA1L1, SIPA1L3, SLC12A2, SLC22A3, SLC35F6, SLC38A10, SLC3A2, SLC45A4, SLC4A4, SMAD2, SMAD3, SMAD6, SMARCC1, SMC3, SMC4, SMG7, SND1, SNRPA, SP3, SPTAN1, SPTBN1, SRFBP1, SUCLG2,
SUPT16H, SUPT6H, SVIL, SYNE2, TAGLN2, TASP1, TBC1D22A, TBCA, TBL1X, TBX18, TCF12, TCF7L2, TFPI2, THADA, THRAP3, TIMP2, TJP1, TK1, TKT, TLK2, TLN1, TM4SF1, TM4SF4, TMBIM6, TMOD3,
TMSB10, TNKS, TOMM70, TOP2A, TPD52, TPI1, TPR, TPX2, TRIM24, TRIM28, TRPM7, TSPAN14, TUBA1B, TUBB, TUBB4B, TUFM, U2SURP, UBA2, UBAP2, UBB, UBE2D2, UBE2E2, UBE2R2, UBL4A, USP32,
USP34, USP9X, UTP20, VAV2, VCAN, VCP, VEZT, VIM, VKORC1L1, VPS72, VTI1A, WAPL, WDHD1, WDR43, WDR62, WDR70, XPNPEP3, XRCC4, XRCC5, XRN2, ZC3H13, ZDHHC17, ZNF652, ZNRF3, ZSWIM6
